Gene set: calmidazolium-906
Species: Homo sapiens
Database: Harmonizome dataset CMAP Signatures of Differentially Expressed Genes for Small Molecules
Set type: small molecule perturbation
Association: gene-small molecule associations by differential expression of gene following small molecule perturbation
Measurement: gene expression by microarray

Increased expression (100):
ABHD4, AGXT, AKR1C1, ALPI, ARHGEF4, ATF3, BCAM, BDKRB2, BHLHE40, CGA, CHAC1, CLEC10A, CYP1A1, CYP1B1, CYP26A1, DDIT3, DDIT4, DNAJB5, DNAJB9, DUSP1, DUSP10, EFNA1, EGR1, EPAS1, FBXO2,
FOS, FOXL1, GADD45A, GADD45B, GEM, GFI1, H1-2, H2AC8, H2BC11, H2BC17, H2BC21, H2BC8, H3C2, H4C8, HES1, HMOX1, HOXD13, IFIH1, INHBE, IRF1, IRS2, JUN, KIF25-AS1, KLF10, KLF2,
KLF6, KLF7, KLHL24, MAFF, MAP3K8, MAPK8IP1, MBNL2, MNMIP1, MT1E, MT1F, MT1G, MT1H, MT1HL1, MT1X, MT2A, NR2E3, NR4A1, NR4A2, NR4A3, OSGIN1, PCDH12, PECAM1, PER1, PLEKHF1, PMAIP1,
PNRC1, PPP1R15A, PRKG2, PRM2, PRRX2, RAC2, RASA3, RCAN1, RELB, RFPL1, RND1, SIK1, SLC30A1, SLC7A11, SLCO4C1, SOCS2, SRRM2, TGFBI, TIPARP, TNFAIP3, TSC22D3, TUBA3C, ZFP36, ZNF165, ZNF79

Decreased expression (97):
- LYPD1 (LY6/PLAUR domain containing 1)
- PALS2 (protein associated with LIN7 2, MAGUK p55 family member)
- TRAPPC13 (trafficking protein particle complex subunit 13)
- MAPK12 (mitogen-activated protein kinase 12)
- RPL23AP7 (ribosomal protein L23a pseudogene 7)
- ERCC5 (ERCC excision repair 5, endonuclease)
- PDZRN3 (PDZ domain containing ring finger 3)
- WDR76 (WD repeat domain 76)
- SOBP (sine oculis binding protein homolog)
- TMEM177 (transmembrane protein 177)
- B4GALNT1 (beta-1,4-N-acetyl-galactosaminyltransferase 1)
- ERCC6L (ERCC excision repair 6 like DNA helicase)
- GTF2H3 (general transcription factor IIH subunit 3)
- EHHADH (enoyl-CoA hydratase and 3-hydroxyacyl CoA dehydrogenase)
- CCNO (cyclin O)
- EHD3 (EH domain containing 3)
- NHLRC2 (NHL repeat containing 2)
- PDGFRL (platelet derived growth factor receptor like)
- GUSBP3 (GUSB pseudogene 3)
- RSRC1 (arginine and serine rich coiled-coil 1)
- C9orf40 (chromosome 9 open reading frame 40)
- SYTL2 (synaptotagmin like 2)
- DRC8 (dynein regulatory complex subunit 8)
- ZNF675 (zinc finger protein 675)
- ARHGEF26 (Rho guanine nucleotide exchange factor 26)
- USP18 (ubiquitin specific peptidase 18)
- SPC25 (SPC25 component of NDC80 kinetochore complex)
- MMP9 (matrix metallopeptidase 9)
- FLT4 (fms related receptor tyrosine kinase 4)
- POLH (DNA polymerase eta)
- HIRA (histone cell cycle regulator)
- C3orf52 (chromosome 3 open reading frame 52)
- MAT2A (methionine adenosyltransferase 2A)
- LAMA5 (laminin subunit alpha 5)
- IRAK4 (interleukin 1 receptor associated kinase 4)
- ZNF692 (zinc finger protein 692)
- BCL11B (BCL11 transcription factor B)
- SNIP1 (Smad nuclear interacting protein 1)
- SOAT1 (sterol O-acyltransferase 1)
- DIP2A (DIP2 acetate--CoA ligase A)
- RTL10 (retrotransposon Gag like 10)
- KLHL2 (kelch like family member 2)
- OXTR (oxytocin receptor)
- IREB2 (iron responsive element binding protein 2)
- ROBO1 (roundabout guidance receptor 1)
- BAGE (B melanoma antigen)
- PKD2 (polycystin 2, transient receptor potential cation channel)
- SLC25A12 (solute carrier family 25 member 12)
- NLK (nemo like kinase)
- CHMP6 (charged multivesicular body protein 6)
- XRCC2 (X-ray repair cross complementing 2)
- DCAF16 (DDB1 and CUL4 associated factor 16)
- ETAA1 (ETAA1 activator of ATR kinase)
- FBXO22 (F-box protein 22)
- GTF2H2B (general transcription factor IIH subunit 2B (pseudogene))
- SOWAHC (sosondowah ankyrin repeat domain family member C)
- RBM41 (RNA binding motif protein 41)
- KIF3A (kinesin family member 3A)
- E2F8 (E2F transcription factor 8)
- ASPHD1 (aspartate beta-hydroxylase domain containing 1)
- RWDD3 (RWD domain containing 3)
- MTA2 (metastasis associated 1 family member 2)
- MNS1 (meiosis specific nuclear structural 1)
- LOC100272216
- RAD54L2 (RAD54 like 2)
- SKA1 (spindle and kinetochore associated complex subunit 1)
- ZNF778 (zinc finger protein 778)
- CENPB (centromere protein B)
- ANKEF1 (ankyrin repeat and EF-hand domain containing 1)
- PLA2G15 (phospholipase A2 group XV)
- MIS18BP1 (MIS18 binding protein 1)
- ZNF160 (zinc finger protein 160)
- PTPN6 (protein tyrosine phosphatase non-receptor type 6)
- KATNBL1 (katanin regulatory subunit B1 like 1)
- TRIM45 (tripartite motif containing 45)
- MEIS1 (Meis homeobox 1)
- PARD6A (par-6 family cell polarity regulator alpha)
- TRMU (tRNA mitochondrial 2-thiouridylase)
- HTR1E (5-hydroxytryptamine receptor 1E)
- ABCC6 (ATP binding cassette subfamily C member 6)
- PRR7 (proline rich 7, synaptic)
- NEDD4 (NEDD4 E3 ubiquitin protein ligase)
- GLTP (glycolipid transfer protein)
- B3GNT1
- RNF25 (ring finger protein 25)
- ZNF813 (zinc finger protein 813)
- ADCY6 (adenylate cyclase 6)
- ANKRD36B (ankyrin repeat domain 36B)
- GDAP1 (ganglioside induced differentiation associated protein 1)
- ASB6 (ankyrin repeat and SOCS box containing 6)
- MUL1 (mitochondrial E3 ubiquitin protein ligase 1)
- COQ6 (coenzyme Q6, monooxygenase)
- FASTKD1 (FASTK mitochondrial RNA regulator 1)
- ARID3A (AT-rich interaction domain 3A)
- ZNF669 (zinc finger protein 669)
- ABHD10 (abhydrolase domain containing 10, depalmitoylase)
- CEBPA (CCAAT enhancer binding protein alpha)
